Set: A549 CELECOXIB 1ΜM 24H
Species: Homo sapiens
Database: Enrichr library Sciplex Drug Perturbation Signatures 2025
Set type: genes differentially expressed after treatment with a drug or compound
Resource: https://jaspar.elixir.no/

Up-regulated or higher (498):
RPS6, HSPA5, CDH2, KIF14, IPO9, EP300, NR3C1, SLC25A1, RPS21, KIAA1549, PCBD2, ARID2, PDE4B, UBXN2A, SMYD3, SLC1A5, AKR1B10, FKBP4, ESF1, CSNK1D, MDN1, GINS1, BSG, ZNF43, MAP7,
DEPDC4, KTN1, NEK9, GTSE1, CPT1A, FGD4, DSTN, VTI1A, CCDC138, ACAA1, ARHGAP11B, ABHD12, ATL2, RXRA, RPGRIP1L, FLNA, TEX9, FRK, USP22, ITGB3BP, POTEF, TUBA1B, PHKB, CHORDC1, RPS28,
KPNA4, SPRED2, NDUFS6, RRP36, FXYD5, ARHGAP24, IGF1R, GAPDH, FLNB, ARL4C, MRTFA, KRT7, CASK, PLCB4, KBTBD2, COG7, FANCA, OPA3, S100A10, NPM1, PPP3CC, ERCC8, CENPE, PRRC2C, PARD6B,
FGD6, ZDHHC5, LRIF1, HMGA1, DSPP, SUZ12, TRIM28, ADD1, NECTIN3, FUCA2, SLC7A5, CAVIN1, P4HB, ATP5F1A, EPHB4, AGTPBP1, COL27A1, C2CD3, GPD2, AP3B1, NOC2L, FAM13A, TANGO6, TCF7L2, TRAPPC9,
MACROD1, DHX37, AGO3, UBL4A, EIF3H, EIF4E, YLPM1, KIF20B, IQCB1, DMXL2, TXNRD1, UIMC1, PDIA6, RNF213, BAZ1B, ATXN7L1, CRTC1, ABHD2, SH2D4A, NAT8, RPL35, PSPC1, SETD2, PHGDH, CLMN,
AFF4, TAMM41, PHF3, NIPBL, NT5C3A, NDUFS4, DNAJC24, VRK2, ENOSF1, GATAD2A, RAP1GDS1, SRRM2, AGPS, CDHR3, RTCB, TMEM123, ERGIC1, DNAJC1, UPF3B, LLGL2, SAFB2, HSP90AA1, PLEC, PROCR, ZBTB7A,
PLEKHA6, NUSAP1, STARD3, RPLP2, ZNF169, ADNP, TLK2, CRY1, LOC112694756, MBTD1, SIK3, SCAMP3, MPHOSPH9, DCAKD, AP1G1, ACYP2, DHX9, TRIOBP, HECTD1, RPL19, ZNF791, ELOB, ATP2A2, RPL15, SRBD1,
LMBR1, FAM13B, CARHSP1, LIN9, ZNF207, CST3, CLPX, KIF4A, KRT18, GCC2, EIF3E, RNASE3, PIGU, CBR1, BRD4, NAP1L4, EBAG9, RPS6KB1, AHNAK2, SPINT2, AKR1C2, KIF11, KRT81, G2E3, NUMB,
HNRNPA0, LARP4, SYNGR2, ZXDC, ARPC3, ALDH1A1, LDHB, EIF5AL1, EIF4G3, RPL13A, GRB2, PSMD1, LARP4B, LRIG1, CMIP, MYOF, GFOD2, FLII, UMPS, DNAAF9, FYCO1, INO80, MYO1B, NUP188, AKAP13,
RNASE12, RPS7, MACROH2A2, INTU, ATP5MC2, DNAAF5, PKM, MIA3, TSR1, RBL1, AP2B1, CPLX2, YY1AP1, DST, FN1, SPTBN1, CENPX, FBXL17, RRBP1, SSRP1, RECQL, RPL37A, LARP1, PRELID2, ASAP1,
EXOC6B, AKR1C3, TPI1, SLC25A17, PTMA, NALCN, NBPF15, SLC35E3, SMARCD1, DNAJC22, AHCTF1, SMC4, RACK1, ARHGAP35, TRIP12, SLC38A7, CHURC1, ARIH2, WIPF2, THADA, GOLIM4, SCARB2, MED13, TMCC1, TRAM1,
CEP128, GANAB, SPATS2L, UQCRFS1, ENOX2, UBE2R2, U2SURP, DDX17, ASCC3, DSCAM, UGDH, COA1, PUM3, NFIB, IRS2, ATP6V1E2, RSPH3, DDTL, TNS3, PRP4K, ARHGAP1, BDP1, WDHD1, SARAF, ZNF573,
ATP2B1, ARID1A, POGZ, SIPA1L3, ANXA1, TRA2A, MELK, TIMM8B, CRADD, MAVS, VIM, ING5, NFIA, WDR83OS, NIPSNAP1, METTL8, MAP4, FAM168A, SENP2, PITPNM2, RPS6KC1, TMPO, PCYOX1, MLLT3, SMARCA4,
TBC1D5, LUZP1, EIF2AK2, TIMELESS, CDC27, IGF2BP1, PCBP2, BAZ2B, ACTG1, BICRAL, ACTN1, PFN1, RAD21, TLK1, PLEKHH2, PPA1, NEO1, POLR2L, LDLR, HJURP, XRCC5, DDB1, CYP4F3, CPNE4, CREBBP,
YWHAB, HACD3, SRRM1, HDGF, RPSA, ENO1, ACSL3, SUMO2, TTC27, DNAJC5, CALM1, ALDH3B1, PPDPF, BLMH, MYH14, EIF4G1, RPL14, KRR1, PAFAH1B1, DEPDC5, WAC, TMEM131L, ZNF281, MED27, RTN4,
ADAM15, GART, ZC3H3, PTP4A2, AOPEP, CDC42EP4, CSDE1, NOSIP, AK1, CLIP1, PRRC2B, YWHAE, HGSNAT, RPL6, GTF2A2, NDUFB11, CEP89, TGOLN2, PABPC1, PPP1CA, MKI67, CSGALNACT1, PPM1G, CLPTM1, MIS18BP1,
KRT8, DDX56, ZFP36L2, TOP2A, CENPI, RPS3, CEACAM6, PYGB, GPC6, TSC22D1, LAMA4, SRSF10, FAM193A, PPHLN1, XBP1, GKAP1, RASAL2, VAV2, GNAS, RAB10, PFAS, ASPH, MRTFB, CHCHD10, MED13L,
TPR, LIN28B, NSMCE1, PARN, PIF1, RORA, ASPM, EPRS1, GLIS3, DIP2B, AK2, KPNB1, TRIP4, RSRP1, LDHA, COX4I1, FTL, TPX2, PA2G4, MTX2, GALNT18, FARP1, STT3B, SERBP1, RPS5,
KRT19, EEF1A1, PHACTR4, MGME1, CENPP, SLC25A5, SON, TMSB4X, CALD1, SMCHD1, ATRN, NRCAM, TXN2, KATNBL1, KIF23, RAD51B, AKR1A1, ACTN4, RESF1, SRC, CLDN2, LBR, C1RL, ZNF280D, CIP2A,
SOS2, FTH1, HDAC2, SPOP, MACF1, TBCD, MNX1, BZW2, UBR1, ALDH3A1, BICD1, SLK, HSPB1, DAPK1, RPL8, S100A4, ETFB, TERF1, PLP2, BRI3BP, POLK, CEP192, PNPT1

Down-regulated or lower (500):
ERC2, NAA50, PTPRK, CYB5B, LRPAP1, SEPTIN9, MFF, RFX7, FUS, AGFG1, RPS29, CELF1, ABCC1, KAT6B, RSL24D1, LPAR1, CERT1, BPTF, SETD5, ETFA, ADCY8, MED15, NR6A1, TGFBR2, ADAM9,
VCAN, CYRIB, LIMCH1, NOTCH3, GRN, SRSF11, PDZD8, PGM2L1, MED29, WDR35, PCDHB16, SGPP1, MAP1B, OSBPL9, ELOVL5, TMBIM6, ZMYM4, RRP1B, ARHGAP5, GABPB2, SPIDR, KMT2C, BCR, SEC62, CPEB2,
SNRNP70, SLTM, OGA, SYBU, PTPRM, PNKD, CALU, SMAD2, ITGA2, DOCK1, HSPA9, BMPR2, CAPN7, MUC5AC, GRAMD1A, TP63, SLC38A1, EIF3K, RARRES1, AUTS2, SERPINE1, CD55, TOGARAM1, CALCOCO2, PMEPA1,
SLC20A2, POLA1, AP3S1, SLC31A1, NR5A2, TBL1X, GPATCH8, LAMB1, ATAD2B, CSTPP1, TCF25, WDR59, IP6K2, MON2, SEZ6L2, DUSP4, FOXO1, BMPR1B, IGF2R, RNF13, MBD5, NEMF, S100A11, DUSP16, PPIB,
LRMDA, RPS2, AKT3, RAB11FIP3, PSME4, COMMD10, SLC25A13, MSRB3, NF1, INPP4B, LHFPL2, MTCL1, COPA, KPNA6, FOXP1, GRID1, SCFD1, NRP2, SNRPB, DSG2, CTSL, NCOA6, GMPS, DROSHA, VPS53,
FOXK2, MAP4K3, ECT2, ANO6, CLIP2, ZCCHC7, NCOR1, UBE2E2, VGLL4, CD44, ACACA, PITPNC1, CSNK2A2, PAWR, TM9SF3, DHX29, IL6ST, PARD3B, SBF2, CEP350, TBC1D8, IPO7, MZF1, FGA, CHCHD6,
PPCDC, DNAJC7, KIAA1671, GPCPD1, MALT1, CD99L2, PLEKHA5, SLC25A16, GPAT3, APP, DPP8, SRPK2, CHPT1, ZFAND6, SLC25A43, CYFIP1, PRKACB, FAT1, ZNF644, ARHGAP18, NCOA3, HMGCS1, HIF1A, MYADM, PCGF5,
VPS35L, AVL9, KDM6A, TM4SF1, ARHGAP26, CPSF6, EFR3A, SPATS2, TRAK1, RALGAPA2, HNRNPC, RPS12, ERRFI1, ABLIM1, TMEM156, PTBP3, IGFBP3, PRKAR1B, CAMK1D, WDR11, FCHSD2, MUC5B, MARCHF7, MKLN1, ABCC2,
YWHAZ, CNNM2, ABL2, VPS54, ZMYM2, TNS4, FAM107B, ZKSCAN1, XRRA1, ARSD, RBM6, CTSD, MTUS1, UTY, EZR, ALCAM, MMAB, CLN8, CPPED1, UGP2, GPATCH2L, TFAP2A, RHPN2, PRPF3, RAI14,
LTBP1, ATP1B1, NBEA, PUM2, LRRFIP2, ZFAND3, FBXO17, MED14, ZSWIM6, SINHCAF, GBE1, FCGBP, SLC38A2, MPRIP, DNTTIP2, AKAP12, AVPI1, MELTF, AFF1, SIL1, B4GALT5, SLC16A4, PTPRJ, RSRC1, RBM39,
ZNF518A, LMCD1, CSNK1A1, CA12, SHANK2, KIF13A, PDE8A, ZFHX3, RBBP8, EXOC6, REEP3, GTF3C2, LCORL, HECTD4, HADHA, MYCBP2, ANTXR1, FGG, PAQR5, COG5, ARID4B, PICALM, ITFG2, RPS17, SEMA4D,
PON2, SPTLC2, POC1B, TNKS2, RPS20, CKAP4, NR4A1, KLHL5, TTC3, BRAF, TNPO1, GABRB3, PROS1, ABTB2, NCOA2, ITGB4, PRKCA, RABAC1, FNDC3B, PRKD2, GAK, CNTN1, LGALS12, ZBTB38, CNTNAP3B,
RB1, RAB3GAP2, MSI2, ATP1B3, TMEM120B, HOOK3, UBE2D2, N4BP2L2, HKDC1, LCOR, BICDL1, TGIF1, MLPH, SNX14, LRP6, HOMER2, C5, PM20D1, RNF19A, RALY, TNKS, BAIAP2L1, KDM5A, IDH1, ZNF609,
ITGA6, MORF4L1, ATP9A, MBNL1, SLC35F5, EDN1, CCNL2, LARGE1, ZNF652, GNAL, FOXK1, VASP, KDM3B, SKIL, AKR1B1, PTGES2, CRIM1, THRB, STK32B, WRN, ATP6V1D, TRPM7, LPP, GOLPH3, PDE7B,
PPME1, SLC22A3, SH3KBP1, TRPC4AP, SLC6A4, PRKAR2A, MYO18A, CABIN1, RILPL1, CPEB4, LPGAT1, PTPN12, SRGAP1, TRPC1, TNFRSF10B, NHSL1, KIFC3, NUP98, RAB1A, HNRNPUL1, RNF216, NR4A2, ACLY, TRIO, CRLF3,
WWC3, HPCAL1, CALR, CP, TAOK3, CDK13, EHMT1, HDLBP, PCED1B, GLYR1, IGFBP4, PCSK5, TPD52, TMEM192, RPTOR, PDE4D, CACNA1D, SQSTM1, GSK3B, RAPH1, SEC23A, UNC13A, CDC42BPB, NRG1, LETMD1,
DENND4A, SSH2, NFAT5, LRP10, VDAC2, TNRC6B, R3HDM2, LARS1, VPS13D, NARS2, ZBTB20, TFPI, CTBP2, ITFG1, MACROD2, VSIG10, CAMK2D, KANSL1, TPM4, ZMAT4, IDE, ELF3, NSMCE2, ZNF638, FSTL4,
FTO, YWHAQ, FAM168B, NUCKS1, CCSER2, EEF1D, RBFOX3, NLN, CUX1, RPL7A, FOXN2, RANBP17, JMJD1C, RPH3AL, INTS7, FHIT, USP36, TMOD3, PTGR1, FBXL2, IGF2BP3, FAM222B, NTN4, STK24, LRP1B,
EGFR, ZNRF3, TAF15, THOC2, TM4SF20, CCDC57, SLC39A9, ABCC3, AKAP1, AHCYL2, NDUFB9, DDX5, THSD4, SIMC1, REPS1, PLD5, BIRC6, NAMPT, FRMD3, YTHDC2, HSP90B1, P3H4, BCAS3, SMARCC2, TMC5,
PSD3, TCEA1, LNPEP, TNFRSF1A, URI1, BLTP2, AGAP1, ARHGEF28, DENND5A, AKR1C1, PHF21A, IQGAP1, TMEM41B, ITGB5, MAML3, PAPPA, SCARB1, EPS8, CUL5, CNOT6, ARIH1, APPBP2, ZMIZ1, SLC12A2, COL4A3
